BG-1016
Homo sapiens, Enrichr library LINCS L1000 Chem Pert Consensus Sigs

Set type: genes differentially expressed after treatment with a drug or compound
Resource: https://maayanlab.cloud/sigcom-lincs/#/Download

Up-regulated or higher (247):
ATP8B1, ALDH3A2, TRAF5, PGGHG, HMGA1, TNC, GPD1L, SHTN1, HOXC6, BST2, GPC4, SLC2A5, PLS3, NUPR1, WFDC2, TNNC1, NIPSNAP1, EIF4G3, SLC2A3, IFITM2, SPINT2, PKIG, S100A13, CDH1, ALDH7A1,
TRIM5, ASPH, SGK1, PTPRM, RGS16, ANOS1, LGR5, TCEAL9, CCNL1, FHIT, FSD1, AZU1, SCNN1A, MOCOS, PRKACB, CHD7, NPIPB3, NREP, ATP1B1, CD151, GSTA4, JCHAIN, DRAM1, LY96, TPM2,
PLEKHB1, YWHAE, RIMS3, ARPC1B, ARPP19, GGCT, C1QA, MYOF, C1R, LOX, TOX, NNMT, GPSM3, CPS1, MAPKAPK2, KRT18, MPO, NUCKS1, RCN1, KCNS3, LIMK2, MS4A3, GLIPR1, RNASE2, LMO3,
TMEM123, SNCA, CD27, CDC42, FAM13A, HSPB1, FOLR1, RAB25, AXL, PRR11, CD52, BASP1, TRAM1, TPGS2, GNG10, PYGL, FZD6, KRT7, IGFBP6, MLLT11, PAK1, NETO2, ZNF611, ALCAM, ENO3,
UTRN, CSRP1, MAOA, CNN2, MME, SHC1, ZNF586, GSAP, NAP1L1, SLPI, TPD52, TXNDC9, NDRG1, CYB5A, PUF60, ASNS, PTMS, LOXL1, ANXA1, SERPINB9, C1QB, EIF2S3, SYBU, ZNF160, LTBP3,
RPS6KA1, TKT, ITK, ITGBL1, THY1, MFGE8, SEMA6A, PHYH, PF4, WSB1, KRT8, TCF7L2, MBP, PIH1D1, HAUS2, PAN2, RGS13, CA11, RUNX1, SDC4, POLE2, IFITM3, ARHGDIB, SMCO4, NMU,
TMEM14A, CTBP2, PRG2, PCLAF, CHI3L1, AEBP1, ATP9A, MSN, COL10A1, LAPTM4B, RAB31, CCDC92, CAVIN2, COL11A1, GOLGA8A, PFKFB3, NKX2-1, SYT1, IFITM1, MYO6, TUBB6, LRBA, DPEP1, CYBB, EML3,
FBXW12, PDIA3, MMP9, GPC3, BLVRA, PON2, RGS10, LOXL2, TFPI2, AGA, ANXA3, GNG11, OPHN1, PRODH, ITGA2B, PYCR1, FSTL1, DNM1, TSPAN4, TIPARP, GANAB, DNAJA3, GBP1, FPGS, BEX3,
MYO5C, MCL1, C1RL, ARGLU1, HAND1, HOPX, HNRNPH1, GPX1, COMP, TMEM45A, KRT17, ELANE, RNF167, ENG, ID1, PFKM, SERPINE2, LCP1, IGLL1, LMCD1, NTS, CLC, RPH3AL, HEBP1, LGALS3BP,
RAP1GAP, COL5A2, PMP22, ABLIM1, CACNA2D2, CLEC11A, SLC7A5, GGTLC1, SLC1A1, TNNT1, GLRX, EIF5A, AKAP12, TARBP1, PPBP, STAT4, SINHCAF, CREG1, NRGN, LIMCH1, SMC1A, ZNF721

Down-regulated or lower (244):
DLG5, UQCRC1, TESC, ATP6V1G1, AKR1C2, CYP3A5, EIF1AY, SEC16A, GNE, ACSL3, DUSP11, DDX24, POP7, SUPT4H1, AGPAT5, CA4, TSPAN7, FAM3C, RNMT, AKR1B10, MX1, TUBB2A, PTGER4, FAM8A1, CTSK,
CIAO2B, MGLL, MYCN, UVRAG, SF3B5, THSD7A, MPC1, TPTE, SERPINA5, TATDN2, TNFSF10, KAT6B, KCTD5, ZNF32, DCTN3, ALDH1A2, FUT9, CD44, TRIM29, CXCL11, PLA2G15, DEFB1, ADRM1, CFB, SUV39H1,
HLA-DQA1, AURKAIP1, SPRED2, PIP5K1B, MMP10, IFIH1, CCDC28A, ISCU, TMEM176B, KLF4, SLC61A1, DPP8, TMEM176A, MED23, CCND3, CLP1, KDM5D, POLR2B, CRISP3, PPIF, PLCL2, TKTL1, DUSP3, LYRM2, CANT1,
ZZEF1, HAUS3, AFG2B, QPRT, SLC35D1, LYPD1, IGFBP5, IDH3A, TPRKB, STATH, ABL1, NKX3-1, SCAND1, BID, NAAA, STUB1, CDC25A, TGOLN2, TOMM70, JAK2, KRT5, S100A9, ATP6V1F, BPGM, GAS6,
KLHDC2, DMD, MCOLN1, DDX39A, CHCHD2, SPARCL1, NOSIP, SMG8, MGP, MSMB, COL4A2, ZNF222, SCGB2A2, IER5, TRAPPC2L, PSMC4, SLC2A1, RELB, KCNJ8, CSNK2B, SLC25A14, MIS18A, PMPCA, EFNB2, SNRNP25,
FBXL12, UPK1B, DBF4, SLC6A8, UQCRQ, CYP3A4, ADAMTSL3, PQBP1, UBE2A, HTRA2, ZIC1, ACTG2, S100A10, UBFD1, BRPF1, INAVA, ANXA10, CA12, HERC5, COL15A1, MICB, FN3KRP, MYCBP, TERF2IP, DUSP5,
NUP88, NDUFAB1, GNA11, TDO2, SUMO3, TRIP13, CNOT4, SLC22A4, NFATC3, UBR4, HDAC9, EMC3, KCTD12, BBOF1, COX16, PCOLCE2, CD48, GRPEL1, RETREG2, MUC5B, TJP2, CES2, IFIT1, MAD1L1, NSDHL,
PNMA1, EBNA1BP2, VDAC3, COG7, SRM, FASTKD5, TAF5, SAC3D1, MAPKAPK5, PTGER3, ZNF318, NEUROD1, DKK1, CRNKL1, PEX11B, GAS2, HEBP2, B4GALT3, SELE, GALC, SPRY2, PLPP3, CAT, RPS4Y1, FUCA1,
DNAJC2, CETN2, PROM1, KLHDC10, LAP3, ATP6V1D, EIF4E2, CAMK2N1, RMDN3, DPH2, CHRNA3, CLN5, SRPX, ADGRA3, MSRB1, IFI27, NOL11, NPRL2, WDR91, DCHS1, CEP350, POLE3, FGFR3, CA9, ATXN1,
CHERP, ARL6IP1, EMX2, CERK, WNT5B, PDPK1, CLTA, SRPRA, SLC25A1, NEU1, SST, LIN37, SERPINA3, HERC1, CYB5R1, TTC27, MRPS2, NDUFS3, CAST
